Gene set: Mbf1 Suppressor Deletion In Htt103Q Yeasts Vs Control Htt25Q Strain GSE18644
Species: Homo sapiens
Database: Enrichr library HDSigDB Human 2021
Study: GSE18644
Set type: gene signatures collected for Huntington's disease research
Resource: https://www.hdinhd.org/

Genes (1320):
AADAT, AANAT, AASS, ABAT, ABCB10, ABCC1, ABCC2, ABCC3, ABCC6, ABCD1, ABCD2, ABCE1, ABCF2, ABCF2-H2BK1, ABHD11, ABHD13, ABHD4, ABHD5, ACAA1, ACBD7, ACER3, ACP1, ACSF3, ACSL1, ACSL5,
ACTR2, ACTR3, ACTR3B, ACTR5, ADCK1, ADCK2, ADHFE1, ADIPOR1, ADIPOR2, ADSL, AFG1L, AFG3L2, AGL, AGPAT3, AGXT, AK2, AK6, AKR1B10, AKR1B15, AKR1E2, ALAD, ALDH18A1, ALDH1A1, ALDH1A2, ALDH1A3,
ALDH1B1, ALDH2, ALDH4A1, ALDH5A1, ALG14, ALG8, ALPG, ALPI, ALPL, ALPP, AMPD1, AMPD2, AMPD3, AMT, ANAPC11, ANAPC5, AP1M1, AP1M2, AP2A1, AP2A2, AP2S1, AP3B1, AP3B2, APEX2, APIP,
APRT, AQP3, ARF6, ARG1, ARG2, ARHGDIA, ARHGDIB, ARHGDIG, ARL1, ARL2, ARPC1A, ARPC1B, ARPC2, ARPC4, ARPC5, ARPC5L, ARV1, ASL, ASS1, ATAD2, ATAD2B, ATG2B, ATG3, ATOX1, ATP10A,
ATP10D, ATP13A2, ATP13A3, ATP23, ATP2B2, ATP2B4, ATP5F1A, ATP5F1D, ATP5PD, ATP6V1B1, ATP6V1B2, ATP6V1D, ATP6V1G1, ATP6V1G3, ATP7A, ATP7B, ATPAF1, ATR, ATXN10, AVL9, AZIN1, AZIN2, BBOX1, BCAP31, BCAT1,
BCAT2, BCS1L, BDP1, BLMH, BMP2K, BOLA2, BOLA2B, BRD2, BRD3, BRD4, BRDT, BTAF1, BUB1B, BUB3, BUD13, BUD31, CALR, CAMKK2, CANX, CAP1, CAP2, CARNMT1, CBS, CCNB2, CCT5,
CCT8, CD2BP2, CDA, CDC123, CDC14A, CDC14B, CDC14C, CDC37, CDC37L1, CDC45, CDC5L, CDC7, CDIPT, CDK12, CDK18, CDK2, CDK5, CDK7, CDYL, CDYL2, CEPT1, CERS2, CERS4, CERS5, CERS6,
CFDP1, CFL1, CFL2, CHAC1, CHAC2, CHD1, CHD2, CHEK2, CHKA, CHKB, CHMP1B, CHMP3, CHMP4B, CHMP4BP1, CHMP4C, CHMP5, CHMP6, CHPT1, CHURC1-FNTB, CIAPIN1, CLGN, CLINT1, CMSS1, CNIH1, CNIH2,
CNIH4, CNN2, CNOT2, CNOT3, CNOT9, COA4, COG3, COPB2, COPZ1, COPZ2, COQ2, COQ5, COQ7, COQ8A, COQ8B, COQ9, COX15, COX17, COX6A1, COX6A2, CPOX, CPS1, CPSF1, CPSF4, CRLS1,
CRY2, CS, CTDP1, CTDSP1, CTDSP2, CTDSPL, CTH, CTNS, CTPS1, CTPS2, CTR9, CUX1, CWF19L1, CYB5B, CYB5R2, CYB5R3, CYC1, CYCS, D2HGDH, DAD1, DBI, DBNL, DBR1, DCAF13, DCAF7,
DCAKD, DCPS, DDX10, DDX17, DDX18, DDX27, DDX31, DDX3X, DDX3Y, DDX47, DDX5, DDX51, DDX52, DECR2, DENND11, DEPDC5, DERL1, DGAT1, DHDDS, DHRS3, DHX15, DHX33, DKC1, DLAT, DMXL1,
DNA2, DNAJA1, DNAJA4, DNAJB1, DNAJC19, DNAJC21, DOHH, DOLPP1, DPH1, DPP10, DPP4, DPP6, DR1, DRAP1, DRG1, DSCC1, DSTN, DTYMK, DUS1L, DUS4L, DYNLL1, DYNLL2, EARS2, ECPAS, EDF1,
EEF1A2, EEF1AKMT2, EEF1B2, EEF1D, EEF1G, EFTUD2, EID3, EIF2B5, EIF3A, EIF3C, EIF3CL, EIF3I, EIF4A3, EIF5, EIF5A, EIF5A2, EIF5AL1, EIF6, ELOC, ELOF1, ELP2, EMC1, EMC3, EMG1, ENO1,
ENO2, ENO3, ENOPH1, ENPP1, ENPP2, ENPP3, ENPP4, ENPP5, ENPP6, ENTPD4, ENTPD7, ERCC2, ERCC5, ERCC8, ERMP1, EVI5L, EXO1, EXOC1, EXOC2, EXOC6, EXOC6B, EXOC7, EXOC8, EXOSC4, EXOSC5,
EXOSC9, FA2H, FAP, FARS2, FARSA, FBL, FBLL1, FDFT1, FDXR, FGGY, FHIT, FIGN, FIGNL1, FIGNL2, FKBP1A, FKBP1B, FKBP1C, FLAD1, FNTA, FNTB, FOLH1, FOLH1B, FPGS, FZR1, GABARAP,
GABARAPL1, GABARAPL3, GALE, GALM, GALT, GAPDH, GAPDHS, GAR1, GBE1, GBF1, GCK, GCSH, GDA, GFER, GGA2, GGPS1, GGT1, GGT2P, GGT3P, GGT5, GGT7, GGTLC1, GGTLC2, GGTLC3, GK2,
GLDC, GLRX2, GLRX5, GLUL, GMFB, GMFG, GMIP, GNA11, GNA12, GNA13, GNA14, GNA15, GNAI2, GNAL, GNAO1, GNAQ, GNL2, GNL3, GNL3L, GNPNAT1, GORASP2, GOSR1, GPAA1, GPCPD1, GPD2,
GPX4, GPX7, GPX8, GRAMD1A, GRAMD1B, GRAMD1C, GRHPR, GRPEL1, GRPEL2, GRTP1, GRWD1, GSK3A, GSK3B, GSR, GTF2A2, GTF2E2, GTF2F2, GTF2H2, GTF2H2C, GTF2H2C_2, GTF2H3, GTF3C5, GTPBP3, GTPBP4, GTPBP8,
GUK1, GYS1, GYS2, H2AC20, H2AC21, H2AC4, H2AC8, H2AJ, H2AX, H2AZ1, H2AZ2, HACL1, HAGH, HAGHL, HDLBP, HEATR1, HEATR5B, HELLS, HEMK1, HIKESHI, HIP1, HIP1R, HIPK2, HIPK3, HK1,
HLCS, HMBS, HMCES, HMOX1, HMOX2, HPCAL1, HPCAL4, HSCB, HSD17B12, HSD17B3, HSP90AA1, HSP90AA4P, HSP90AB1, HSP90AB3P, HSPA1A, HSPA1B, HSPA1L, HSPA2, HSPA4, HSPA4L, HSPA8, HSPA9, HSPD1, HSPE1, HSPH1,
HTATSF1, IAH1, IARS1, IDH1, IDH2, IDH3B, IDH3G, IDNK, IGHMBP2, IMMP1L, IMP3, IMPA1, IMPA2, IMPDH1, IMPDH2, ING3, ING4, ING5, INO80, INO80C, IPO11, IPO4, IPO5, IPO7, IPO8,
ISCA1, ISCA2, ISCU, IST1, ITPA, IWS1, KAT5, KDELR1, KDELR2, KDELR3, KDM5B, KIF11, KIFC1, KLHDC4, KTI12, LARS2, LCLAT1, LCMT2, LDAH, LDHD, LIG1, LIG4, LIPT1, LIPT2, LPGAT1,
LSG1, LSM2, LSM3, LSM4, LSM5, LSM6, LSS, LTN1, LYRM4, MAGT1, MAN2C1, MAP2K1, MAP2K2, MAP2K5, MAPK1, MAPK3, MAPRE1, MAPRE2, MAPRE3, MAT1A, MAT2A, MCCC1, MCM2, MCM4, MCM7,
MDH2, MDP1, ME1, ME2, MECR, MED14, MED21, MED31, MED7, METAP1, METTL1, METTL14, METTL3, MICOS10, MINPP1, MIOS, MLH1, MLST8, MMS19, MNAT1, MON1A, MON1B, MORF4L1, MORF4L2, MPC2,
MPV17, MRE11, MRM1, MRM2, MRPL11, MRPL12, MRPL15, MRPL32, MRPL34, MRPL4, MRPS12, MRPS14, MRPS16, MSH2, MSH3, MSRB3, MTERF1, MTG1, MTHFR, MTHFS, MTO1, MTRF1, MTRF1L, MTRFR, MYG1,
MYL1, MYL3, MYL4, MYL6, MYL6B, NAA11, NAA15, NAA16, NAALAD2, NAALADL1, NAALADL2, NADK, NAF1, NAGS, NAPA, NAPB, NARS2, NAXD, NAXE, NCALD, NCAPD2, NCAPG, NCAPH, NCBP2, NCBP2L,
NCS1, NDC80, NDOR1, NEDD8, NEK2, NFS1, NFYB, NGDN, NGLY1, NIF3L1, NIFK, NIPBL, NMD3, NME1, NME1-NME2, NME2, NME2P1, NME3, NME4, NMRK2, NOC3L, NOL6, NOLC1, NOM1, NOP56,
NOP58, NPEPPS, NPRL2, NSA2, NSMCE4A, NTMT1, NUBP1, NUDT12, NUP98, NUTF2, NVL, NXF1, NXF3, OAT, ODC1, OGDH, OGDHL, OLA1, OTC, OXA1L, PABPC1, PABPC1L, PABPC3, PABPC4, PABPC4L,
PABPC5, PAK1, PAK2, PAK3, PARL, PASK, PBDC1, PC, PCSK9, PCYT1A, PCYT1B, PDCD5, PDCD6IP, PDPK1, PDPK2P, PDSS1, PDSS2, PEBP1, PEPD, PEX10, PEX11A, PEX11B, PEX12, PEX13, PEX3,
PEX5, PEX5L, PEX7, PFKFB1, PFKFB2, PFKFB3, PFKFB4, PGAP1, PGGHG, PGGT1B, PGLS, PGM1, PGM2, PGM2L1, PGM3, PGM5, PGRMC1, PGRMC2, PHB2, PHGDH, PIAS4, PIF1, PIGC, PIGK, PIGZ,
PIK3C3, PIP4K2C, PIP5K1A, PITRM1, PLA2G4C, PLAA, PLK1, PLK2, PLPBP, PLPP4, PLPP5, PM20D1, PMS2, PNPLA6, PNPLA7, PNPO, POLA1, POLA2, POLE3, POLG, POLH, POLR1D, POLR1E, POLR2B, POLR2C,
POLR2D, POLR2J, POLR2J2, POLR2J3, POLR2L, POLR3B, POLR3K, POMP, POP4, PPAN, PPAN-P2RY11, PPIF, PPIP5K1, PPIP5K2, PPP1R7, PPP2CA, PPP2CB, PPP2R1A, PPP2R1B, PPP3CA, PPP3CB, PPP3CC, PPP3R1, PPP3R2, PPP4R3A,
PPP4R3B, PPP4R3C, PPP6R3, PRDX1, PRDX2, PRDX6, PRELID1, PRELID3A, PRELID3B, PRKAA1, PRKAA2, PRKAB1, PRKAB2, PRKACA, PRKACB, PRKAG1, PRKAG2, PRKAG3, PRKCE, PRMT1, PRMT8, PRODH, PRODH2, PRPF3, PRPF39,
PRPF4, PRPF8, PRPS1, PRPS1L1, PRPS2, PRUNE1, PSMB2, PSMB3, PSMB4, PSMB6, PSMB9, PSMC1, PSMC4, PSMC6, PSMD13, PSMD2, PSMD4, PSMD7, PSPH, PTPA, PTRH2, PUDP, PUM2, PUM3, PUS1,
PUS3, PUS7, PYCR1, PYCR2, PYCR3, PYGB, PYGL, PYGM, QARS1, QPCT, QPCTL, RAB13, RAB1A, RAB5A, RAB5B, RAB5C, RAB8A, RAB8B, RABGAP1, RACK1, RAD18, RAD51, RAD54B, RANBP3, RANBP6,
RANGAP1, RARS2, RBBP4, RBBP5, RBBP7, RBM34, RBMX2, RBSN, RCC1, RCL1, REEP5, REEP6, REV1, REXO2, RFC1, RFC2, RFC5, RFK, RICTOR, RIDA, RMND1, RNF103-CHMP3, RNF14, RNGTT, ROMO1,
RPAP1, RPIA, RPL10A, RPL11, RPL12, RPL13, RPL14, RPL15, RPL17, RPL18, RPL21, RPL22, RPL22L1, RPL23, RPL23A, RPL24, RPL26, RPL26L1, RPL27, RPL27A, RPL29, RPL30, RPL31, RPL32, RPL35A,
RPL36, RPL36A, RPL37A, RPL37AP8, RPL39, RPL39L, RPL4, RPL5, RPL6, RPL7, RPL7A, RPL7L1, RPL9, RPLP0, RPLP0P6, RPLP1, RPLP2, RPN1, RPRD1A, RPRD1B, RPS10, RPS12, RPS14, RPS15A, RPS16,
RPS21, RPS24, RPS25, RPS26, RPS26P11, RPS27A, RPS28, RPS3A, RPS6KB2, RPS7, RPS9, RPSA, RPSA2, RPUSD2, RRAGA, RRAGB, RRAS2, RRM1, RRN3, RRN3P2, RRP9, RSL1D1, RSL24D1, RUVBL1, RWDD1,
SACM1L, SAE1, SARS2, SC5D, SCFD1, SCYL1, SDAD1, SDHAF2, SDHAF3, SDS, SDSL, SEC13, SEC14L5, SEC22B, SEC24A, SEC24B, SEC61A1, SEC61A2, SEC61G, SEH1L, SELENOI, SELENOO, SERF1A, SERF1B, SERF2,
SF3A3, SF3B3, SF3B4, SFXN3, SFXN4, SFXN5, SGK2, SGPL1, SH3YL1, SHMT1, SHMT2, SHQ1, SIL1, SIRT1, SKP1, SLC13A5, SLC15A1, SLC15A4, SLC16A10, SLC16A11, SLC16A12, SLC16A13, SLC16A2, SLC16A3, SLC16A5,
SLC16A6, SLC16A7, SLC25A1, SLC25A10, SLC25A16, SLC25A20, SLC25A21, SLC25A26, SLC25A29, SLC25A3, SLC25A34, SLC25A35, SLC25A39, SLC25A40, SLC25A5, SLC2A1, SLC2A14, SLC2A3, SLC30A1, SLC30A10, SLC30A7, SLC35E1, SLC35F5, SLC36A1, SLC36A4,
SLC38A11, SLC39A13, SLC39A7, SLC66A1, SLC7A10, SLC7A11, SLC7A13, SLC7A5, SLC7A6, SLC7A7, SLC7A8, SLC7A9, SLC8B1, SLC9A6, SLC9A9, SLU7, SMARCA1, SMARCA5, SMARCD2, SMC1A, SMC1B, SMPDL3B, SNAP91, SNIP1, SNRPA,
SNRPA1, SNRPD1, SNRPD3, SNRPE, SNRPF, SNX1, SNX12, SNX2, SNX25, SNX3, SOD1, SORL1, SORT1, SPHK1, SPHK2, SPOUT1, SQLE, SRP54, SRPRA, SRXN1, STAM, STAM2, STIMATE, STK24, STT3A,
STT3B, STX12, STX16, STX18, STX5, STX7, STXBP5L, SUCLA2, SUGT1, SUPT3H, SUPT4H1, SUPT6H, SURF1, SURF6, SYNJ1, SYNJ2, TACO1, TADA2A, TADA2B, TAF10, TAF13, TAF2, TAF5, TAF5L, TAF7,
TAF9, TAF9B, TAGLN2, TALDO1, TBC1D17, TBC1D20, TBCA, TBCB, TCEA1, TCEA2, TCEA3, TCP11, TCP11L1, TCP11L2, TCP11X2, TDP1, TEX10, TGFBRAP1, TGS1, THNSL2, THUMPD1, TIA1, TIMM10, TIMM8A, TIMM8B,
TIMM9, TIPRL, TKFC, TLCD4, TLDC2, TM9SF2, TM9SF4, TMA7, TMA7B, TMBIM1, TMBIM4, TMCO4, TMED4, TMED9, TMEM115, TMEM184C, TMEM87A, TMEM87B, TMF1, TOMM20, TOMM20L, TOP3A, TPI1, TRAPPC2, TRAPPC3,
TRAPPC3L, TRAPPC4, TRAPPC5, TREH, TRIAP1, TRIT1, TRMT10A, TRMT10B, TRMT11, TRMT112, TRMT44, TRMT6, TRMT61A, TSEN2, TSG101, TSR3, TSTD1, TTC39A, TTC39C, TTC4, TUBA1A, TUBA1B, TUBA1C, TUBA3C, TUBA3D,
TUBA4A, TUBA8, TUBB, TUBB1, TUBB2A, TUBB2B, TUBB4A, TUBB4B, TUBB6, TUBG1, TUBG2, TUBGCP2, TUBGCP3, TUFM, TUSC3, TVP23A, TVP23B, TVP23C, TVP23C-CDRT4, TXN, TXNL4A, TYW2, UAP1, UAP1L1, UBA1,
UBA2, UBA52, UBA7, UBB, UBC, UBE2C, UBE2D1, UBE2H, UBE2I, UBE2J2, UBE2M, UBE2N, UBE2NL, UBE2R2, UBE2V2, UBL5, UBR2, UBXN7, UFD1, UGP2, UMPS, UPF1, UPF2, UPRT, UQCR10,
UQCRB, UQCRFS1, UQCRFS1P1, UROS, USO1, USP12, USP13, USP14, USP22, USP27X, USP46, USP5, USP7, UTP14A, UTP14C, UTP15, UTP18, UTP23, UTP6, VAMP4, VAMP7, VAPA, VAPB, VBP1, VDAC1,
VDAC2, VDAC3, VPS28, VPS29, VPS45, VPS4A, VPS4B, VPS54, VPS72, VSNL1, WARS2, WDR1, WDR12, WDR26, WDR3, WDR33, WDR36, WDR44, WDR45B, WDR46, WDR48, WDR89, WIPI1, WIPI2, XPC,
XPNPEP1, XPNPEP2, XYLB, YEATS4, YIF1A, YIF1B, YIPF1, YIPF6, YJEFN3, YJU2, YKT6, YME1L1, YPEL3, YPEL5, YWHAE, ZC3H15, ZDHHC13, ZDHHC17, ZMAT2, ZNF593
